Carbonate Apatite Deliver Amounts GSE93162 3
Mus musculus, Enrichr library RNAseq Automatic GEO Signatures Mouse

Study: GSE93162
Set type: genes differentially expressed between conditions of a GEO RNA-seq study

Up-regulated or higher (250):
2010003K11Rik, 2900026A02Rik, Aacs, Abcb1a, Ace, Acer1, Acot11, Acvr1b, Adap1, Adcy6, Ak7, Ampd3, Ank, Anks4b, Ano1, Apol9a, Apol9b, Aqp8, Arhgap27, Art2a, Tat, Atp12a, Atp1a1, Atp6v0c-ps2, B3gnt7,
B4galt5, Bcas1, Bkgd, Bnip3, Btnl4, Btnl5-ps, Btnl6, Btnl7-ps, C3ar1, C4b, Ca1, Ca4, Capn9, Ccdc116, Ccl21a, Ccl8, Ces2c, Ces2e, Ciart, Cipc, Clcn2, Clec7a, Clic5, Clmn, Cnot12,
Cobl, Coq10b, Cracd, Cry2, Crybg2, Csrnp1, Cyp2c68, Cyp2d12, Cyp2d26, Cyp4f14, Cyp4f16, Cyp51, Dbp, Ddx60, Dennd1b, Dgat2, Gpt, Egln3, Hlf, Epha2, Ephx1, Eps8l3, Espn, F3, Fa2h,
Fam76a, Fcgr2b, Fcgr3, Fdft1, Fer1l6, Fmn1, Gbp2, Gbp2b, Gbp3, Gbp4, Gbp5, Gbp7, Gcg, Gcnt3, Gk, Gm10232, Gm10288, Gm12551, Gm12751, Gm15429, Gm5431, Gm5537, Gm9790, Gpnmb, Gprin3,
Gtpbp2, H2-T23, H3f3c, Hectd3, Herc6, Herpud1, Higd1a, Hmgcr, Hmgcs1, Hpd, Hpgds, Hsd17b7, Idi1, Ifi27l2a, Ifi44, Ifih1, Ifit1, Ifit1bl1, Ifit3, Ifit3b, Igkv2-112, Igtp, Iigp1, Il2ra, Insig1,
Irf7, Irs2, Isg15, Itgb4, Rbp2, Kyat1, Lamb3, Ldlr, Lgals3bp, Lipo3, Lnx1, Lss, Ly6e, Ly6m, Man2b2, Max, Mcf2l, Mnmip1, Mpeg1, Mpzl2, Msmo1, Mxd1, Myo18a, Myo1a, Narf,
Nat8f4, Ngef, Nr1d1, Nr1d2, Nr1i3, Nrap, Nxpe2, Oas2, Oas3, Oasl1, Oasl2, Pamr1, Parp9, Pck1, Pde6a, Per1, Per2, Per3, Pfkfb3, Pfkl, Ggt1, Phlpp2, Pim3, Pla2g7, Plekhg6,
Plekhh1, Plin2, Plk3, Plscr2, Ppp1r15b, Prkaa2, Prr15, Psmb8, Ptprh, Ptprr, Rab11fip4, Rap1gap, Rasd2, Rdh9, Retreg1, Rnf43, Rpl10-ps1, Rpl39-ps1, Rps27a-ps3, Rtp4, S100g, Saa1, Scnn1a, Sel1l3, Sema5a,
Slc10a2, Slc12a8, Slc13a2, Slc20a1, Gda, Slc26a2, Slc26a3, Slc2a5, Slc36a1, Slc37a1, Slc37a2, Slc40a1, Slc41a2, Slc6a4, Slc9a2, Slco2a1, Slfn2, Slfn4, Smim24, Xdh, Sorl1, Spdef, Spint1, Sqle, Stard4,
Stat1, Synpo, Syt7, Tapbpl, Tef, Tesk2, Tgm3, Tgtp1, Tlr13, Tmem106a, Tnfaip3, Tns2, Tns3, Tns4, Trim30a, Trim30c, Tspan4, Ugt1a1, Upp1, Usp2, Vdr, Wdtc1, Xaf1, Zbp1, Zmiz1

Down-regulated or lower (250):
Ormdl2, Sir2l1, Elovl5, Tubb6, Zdhhc18, Timm23, Tmc5, Usp49, Cdr2, Eif2b1, Rasl11a, Gm6728, Mybl1, Rasef, Ndc80, Spon2, Nfil3, Ighg2c, Creg1, Ticrr, Emc6, Mpzl1, Emd, Abcg2, Mboat2,
Lonrf3, Atad2, Aim2, Abhd8, Dpy30, Stk25, Slc17a5, Abcg8, Agfg2, Rab24, Vcf1, Gsdmc3, Myof, Maged1, Rab3ip, Hmg20b, Cdc42se2, Ighv1-71, Tm7sf2, E2f2, Dnajc11, Cd19, Tlcd3a, Tlcd1, Cyp2c55,
Cd72, Samd1, Zswim3, Mif4gd, Slc3a2, S100a1, Slc66a2, Smox, Fam124a, Abcg5, H1f2, Ybx3, Memo1, Trpm6, Fcmr, Slc39a4, Ccp110, Slc4a4, Nfkbiz, Ighv3-5, Btg3, Crip1, Serpinb5, Adgre5, Spata7,
Dnai1, Ergic1, Ier5, Uchl5, Ighv1-14, Clca3a2, Ddc, Dynll1, Stub1, Ppme1, Trib1, Hyls1, Msh5, Lpcat3, Tppp3, Mrps24, Npas2, Pdcd5, Cd320, Mtrnr2l7, H2bc6, Slc25a40, Igkv17-127, 2310079G19Rik, Col5a3,
Igkv12-98, Ell3, Ppp2r1b, Dalrd3, Ranbp1, Clock, Lifr, Tmem139, Mfsd2b, Esco2, Ckb, Zfp1010, Cln5, Rhno1, Ypel2, Gsdmcl2, Hbb-bt, Pcgf6, Cd79b, Ptbp1, Jpt2, Fam111a, Twf1, Leng9, Ighv5-12,
Soat1, Leo1, Cd79a, Rhot2, Gm20431, R3hdm4, Ctns, Slc35e3, Aldh1a3, Tfpi2, Srgap2, Cfap418, Erdr1x, Sfn, Snrnp48, Abhd17b, Mrps10, Xpnpep1, Zfand5, Hspa1b, Jpt1, Ngb, Spc25, Mob2, Cdca4,
Adnp, Stap1, Igkv3-12, Pclaf, Gpc2, Hsd17b8, Mrpl9, Igkv17-121, Fermt1, Lta4h, Casp2, Rps12, Shisa2, Nbeal2, Brca1, Arl4a, Snn, Pgrmc2, Kif21a, Ctnnal1, Pcdh17, Slc34a2, Slc39a7, Npy4r, 1810009A15Rik,
Cpm, Lsr, Guca2a, Nit1, Atp5mc2, Aopep, Eri1, Dennd2b, Erhrt-ps, Adamts4, Bok, Cystm1, Ighv10-3, Ubqln4, Kifc2, Tppp, Irag2, Pgm3, Gcat, Tcaf1, Atg16l2, Fbxo32, Ezh2, Dck, Msrb1,
Gfer, Thnsl1, Sgo1, Egfr, Fsd1l, Aagab, Slc16a1, Acot8, Ms4a1, Pkp4, Prim1, Cmtm6, Pigf, Cxcr5, Med25, Rrm2, Ncapg2, Cldn8, Iglc1, Chodl, Iglv1, Cr2, Cep83, Manf, Igkv4-57,
Cd37, Ska1, Cry1, Cd22, Fcer2a, Megf9, Tph1, AU022252, Tnfrsf12a, Taf10, Dhrs1, Vopp1, Arhgap26, Add3, Pou2af1, Edn2, Ttpal, Ighd, Aicda, Nup210l, Bmal1, Dipk1a, Mcm7, Prkar2b, Gstk1
